Gene set: 3hr pemoline
Species: Rattus norvegicus
Database: Enrichr library TG GATES 2020
Set type: genes differentially expressed in rat or human cells and tissues after a compound
Resource: https://toxico.nibiohn.go.jp/english/

Genes (60):
- Abcd3 (ATP binding cassette subfamily D member 3)
- Abhd3 (abhydrolase domain containing 3, phospholipase)
- Acot4 (acyl-CoA thioesterase 4)
- Adamts7 (ADAM metallopeptidase with thrombospondin type 1 motif, 7)
- Alas2 (5'-aminolevulinate synthase 2)
- Arhgap24 (Rho GTPase activating protein 24)
- Arl11 (ARF like GTPase 11)
- Bcar3 (BCAR3 adaptor protein, NSP family member)
- Bmf (Bcl2 modifying factor)
- Camk2n1 (calcium/calmodulin-dependent protein kinase II inhibitor 1)
- Ccnd1 (cyclin D1)
- Chic1 (cysteine-rich hydrophobic domain 1)
- Crem (cAMP responsive element modulator)
- Cux2 (cut-like homeobox 2)
- Cyp4a8 (cytochrome P450, family 4, subfamily a, polypeptide 8)
- Cyp8b1 (cytochrome P450 family 8 subfamily B member 1)
- Ednra (endothelin receptor type A)
- Elavl1 (ELAV like RNA binding protein 1)
- Eva1a (eva-1 homolog A, regulator of programmed cell death)
- Fmo5 (flavin containing dimethylaniline monoxygenase 5)
- Ggact (gamma-glutamylamine cyclotransferase)
- Got1 (glutamic-oxaloacetic transaminase 1)
- Gpd2 (glycerol-3-phosphate dehydrogenase 2)
- Hacl1 (2-hydroxyacyl-CoA lyase 1)
- Hdhd3 (haloacid dehalogenase-like hydrolase domain containing 3)
- Hnrnpd (heterogeneous nuclear ribonucleoprotein D)
- Hsph1 (heat shock protein family H (Hsp110) member 1)
- Igfbp2 (insulin-like growth factor binding protein 2)
- Jam2 (junctional adhesion molecule 2)
- Klhl18 (kelch-like family member 18)
- LOC102546992 (uncharacterized LOC102546992)
- Lum (lumican)
- Mgll (monoglyceride lipase)
- Mia3 (MIA SH3 domain ER export factor 3)
- Mmd2 (monocyte to macrophage differentiation-associated 2)
- Mrpl52 (mitochondrial ribosomal protein L52)
- Pdzrn3 (PDZ domain containing RING finger 3)
- Pfkfb1 (6-phosphofructo-2-kinase/fructose-2,6-biphosphatase 1)
- Pggt1b (protein geranylgeranyltransferase type I subunit beta)
- Pip4p2 (phosphatidylinositol-4,5-bisphosphate 4-phosphatase 2)
- Plpp4 (phospholipid phosphatase 4)
- Ralgps2 (Ral GEF with PH domain and SH3 binding motif 2)
- Rcan2 (regulator of calcineurin 2)
- Rin2 (Ras and Rab interactor 2)
- Scd (stearoyl-CoA desaturase)
- Scrn1 (secernin 1)
- Slc30a3 (solute carrier family 30 member 3)
- Smim14 (small integral membrane protein 14)
- Tbc1d31 (TBC1 domain family, member 31)
- Tcf7l1 (transcription factor 7 like 1)
- Tent2 (terminal nucleotidyltransferase 2)
- Tmem184c (transmembrane protein 184C)
- Tnfaip8l1 (TNF alpha induced protein 8 like 1)
- Tsc22d1 (TSC22 domain family, member 1)
- Vopp1 (VOPP1 WW domain binding protein)
- Wsb1 (WD repeat and SOCS box-containing 1)
- Xbp1 (X-box binding protein 1)
- Zdhhc23 (zDHHC palmitoyltransferase 23)
- Zfp512b (zinc finger protein 512B)
- Zmym4 (zinc finger MYM-type containing 4)
